Organism: Homo sapiens
Source: Enrichr library LINCS L1000 Chem Pert Consensus Sigs
Set type: genes differentially expressed after treatment with a drug or compound
Resource: https://maayanlab.cloud/sigcom-lincs/#/Download

Up-regulated or higher (246):
SYT1 LYPD1 ADRB2 UTP14A RAP1B EIF4E CXCL5 AKT1 ADIRF HSPA1A MRPS31 MYBL1 FOXJ3 ERVMER34-1 TMEM127 REEP1 CRY1 PMEL FCN1 NBL1 SNCA RLN2 DUSP6 PSMC3IP PRF1
CAVIN3 SLC6A14 PRELP MAD2L1BP SPON2 FAM111A RRP15 EGR4 ALDH1A2 TBPL1 GZMH TARP PRKCB HIGD1A QPCT PPM1B DHRS11 CDK17 HBEGF F2RL1 PALM EGFL6 RASL11B PAEP REG1A
ADO PLK2 HSD11B1 TUBB2B DKK1 GZMA HMGCS1 PDLIM5 QKI GRWD1 TUBB2A MSMB CRYBG1 AMACR GZMB CCNA1 SLC75A1 AREG CKM AKIRIN1 ZNF586 IER2 ANPEP AKR7A2 TFAP2A
SPOCK1 ASCC3 MAFB SEMA3B EGR3 SPINT1 NAT1 FCGR3B COQ2 NELL1 S100A12 NCK2 GMPR DACH1 ANXA3 IGF1 GATA6 TRAPPC4 TMEM158 ADAMTS5 TIGAR USP46 TBC1D30 GPM6B BCAM
ALG5 EPHA3 PSME2 TLE2 GNLY STK17A NEFH WIF1 DNAJB12 SORBS3 FGF13 AFG2B GOLT1B ELOVL6 PTGS2 AVPI1 IFI35 ACOT9 SLC24A3 BST2 MPPED2 RTN1 SST EBP CMC2
COL2A1 MRPS35 PHLDA1 BEX3 C1QTNF3 GOLM1 CHST12 KLK2 CUX2 MSLN NKX3-1 COMP CASP4 CLDN1 NR4A1 ATP5F1E NUDT4 RBP4 PRKAA1 TIMM17B G0S2 RDH11 CARD10 TMX4 PDE4D
COCH KRAS PRKCZ NR2F2 PNP ALDH1A3 LEF1 PANK2 ALOX15B GALNT1 PPBP IL1B PHLDA2 GREB1 OGN KLRF1 PLEKHA5 SLC44A4 ATG3 XPNPEP1 PCSK1 PAK1IP1 PHTF2 MT1M TMEM165
TRAPPC3 FAM162A CRISPLD2 TAX1BP3 DCN CXCL1 PRDX2 GNPTAB TNFAIP6 FUT1 ORC5 WT1 BCL2L1 ADGRG6 DSC2 CYP51A1 TYROBP CTSW UBE2N FRZB NSG1 FKBP14 TSPAN8 TAC1 KLK11
CD36 PI3 HBQ1 DDX10 PXDC1 SEMA4C KLK3 PF4 ADCY1 GAS1 FBLN1 REG3A KLF10 TSNAX ATP6V1D DEGS1 MSMO1 SNRK TYRP1 ARL4A BLVRA MME RLN1 PPP2R3C INTS6
AAGAB PAGE4 IFI27 CCN2 ITGAE TIPIN ADGRG2 FOXO1 CXCL6 CHIC2 COL5A2 CLIC5 CCL5 MXRA7 IL7R PTGER4 CD200 VCAM1 CORIN MED21 PLXNC1

Down-regulated or lower (247):
ABCA1, ABCC3, ACOX2, ACTA2, ACYP2, ADCY7, ADORA2B, AGTR1, AHCYL1, AHCYL2, AHNAK, AK4, AKR1B10, AKR1C3, ALCAM, ALDH1A1, ALDH2, ALDH3B2, ALDOA, AMPD3, ANKRD49, ANO1, ANXA1, ANXA6, APOC1,
AQP1, ARMCX1, ARMCX2, ARNT2, ASPH, ATP1A1, ATP2B2, ATP2B4, AZGP1, BAALC, BIRC3, C1RL, C3, C5, CA2, CABIN1, CANX, CAPG, CAV1, CBX5, CD59, CDC50A, CDH11, CDK2AP2, CEACAM6,
CHD4, COL1A1, COL1A2, COL6A1, COL6A3, COPB2, CP, CPT1A, CSTA, CSTB, CYP1A2, DDR2, DDX3X, DENND1B, DEPP1, DEPTOR, DIP2C, DIRAS3, DLG5, DMD, DNM1, DNMT1, DPP3, DSP, DTX4,
EFHD1, EIF4G1, ELOVL5, EXT1, FADD, FCGBP, FNDC3B, FRY, FZD6, GALNT7, GAS6, GATM, GBE1, GCLM, GGA2, GJA1, GLG1, GLUL, GPNMB, GPSM3, GREM1, GSDMB, HABP2, HADHB, HLA-DMB,
HLA-DQA1, HMGA1, HMGA2, HOXB2, HSPA4, HSPA5, HSPB1, HUWE1, ID3, IGFBP5, IKBKE, INSIG1, INSR, IPO7, IRF8, IRS2, ITPR1, JAG1, JAK1, JCHAIN, KRT19, KRT5, KTN1, LBH, LGALS4,
LGMN, LIMCH1, LOX, LPXN, LRP5, LTBP2, LTF, MAN1C1, MAOA, MAP1B, MAP3K5, MED1, MET, MGP, MPO, MSN, MSRA, MVP, MYO1B, NAV2, NBPF10, NDRG2, NFE2L2, NNT, NOL3,
NQO1, NRP1, NT5E, NTRK2, NUPR1, OXSR1, OXTR, PADI2, PBX3, PEG3, PERP, PFN2, PHKA1, PIP, PJA2, PLA2G4C, PLAAT4, PLAT, PLEKHB1, PLPP3, PODXL, PON3, POSTN, PPFIA1, PPFIBP2,
PPP1R3C, PRPF8, PRSS12, PSD3, PTPN7, PTPRF, PTPRK, RAP1A, RBM15B, RBM47, RCAN2, RGS4, RHOBTB3, RIDA, RNASE6, RNASET2, RNH1, RPF1, S100A14, S100A7, S100A9, SAMSN1, SCD, SCD5, SCGB1D2,
SCGB2A2, SCPEP1, SDC2, SELENOP, SENP6, SERPINA3, SERPINH1, SF3B2, SH3BGRL, SLC1A1, SLC2A10, SLC39A6, SLPI, SOCS1, SORBS2, SPTBN1, SQLE, SQSTM1, STAR, STEAP3, SYBU, TBC1D9, TBCB, TDO2, TENT5A,
TGFB1, TLN1, TMED10, TMEM123, TNC, TNFSF10, TP53BP2, TP63, TPD52L1, TPST2, TTC3, TXNRD1, TYK2, UCP2, UGT2B28, VCP, VTCN1, WSB1, YBX3, ZDHHC11, ZNF281, ZNF395

Gene list: Proxyphylline
